Gene set: Asimadoline
Species: Homo sapiens
Database: Enrichr library Proteomics Drug Atlas 2023
Set type: proteins whose abundance changes after treatment with a compound
Resource: https://www.nature.com/articles/s41587-022-01539-0

Up-regulated or higher (145):
CTTNBP2, RHOBTB3, KLHL25, IFITM3, HMGCS1, PCGF3, PBXIP1, ATG12, RCOR2, CCNF, YAF2, STARD10, ZNF581, TGFBR1, BAIAP2, TTC31, ITGB8, SAMD4A, RSAD1, TRIB1, PHLDB1, PSEN1, ZFAND2B, TBC1D16, PITX2,
KDM5B, APOB, SLC25A14, TIMP2, ELOVL6, NOVA2, RNF13, RETREG1, GPRC5C, FOXJ3, MAP3K6, SLC38A12, DTX2, P2RX4, STARD4, MISP3, ZBTB9, NFAT5, KDM4B, SPIRE2, ZNF362, VWA5B2, NDRG2, SGMS2, IDI1,
ZCCHC24, EHF, SLC25A29, ENTR1, ERG28, SOX4, SPTB, FBXO21, LDLR, DSTYK, TRIML2, SNCA, CYP24A1, AGAP2, THEMIS2, CCDC102A, NEBL, CEBPZOS, GSE1, FAN1, PDE9A, RBMS1, FBXO17, SLC1A3, TP73,
ARID5B, ARHGEF17, LIMCH1, PLEKHA3, PHETA1, ANKRD36C, EFCAB7, ZKSCAN3, RNF220, SERINC1, BDNF, POMT1, TMEM223, UBE3D, B9D1, FGFR1, DSE, CSNK1G3, JAK1, SLX4IP, ZZZ3, RFX3, SDCBP, ADCY6, KANK2,
DNAH1, PCSK9, ABTB1, MOSPD3, DCAF10, NACC2, ARRB1, ARHGAP28, TNS3, SRD5A3, ZFAND3, JAK2, SLC6A6, AIF1L, FAR1, PDCD4, TCF7, MRS2, RASGRP2, SLC5A3, SLC38A2, LRFN1, LRP4, PHF1, MAP3K12,
PIK3AP1, KLHDC8B, TRIM2, FAM221A, PTPRK, CEMIP, NDFIP2, LYST, PLPP2, OSCP1, PTTG1IP, JADE2, PDE4DIP, RWDD3, ZCCHC17, SORT1, RASSF2, LMBRD1, FDFT1, BMP4

Down-regulated or lower (145):
RNF8, SUMF1, FGA, CRISPLD2, ZNF3, LPIN1, PEX16, STARD13, ITGAM, TMPO, SESN2, PPT1, ZEB1, ZNF296, RPP25, FBXO46, PSMD4, TOMM5, MLX, SLC23A2, ZDHHC8, VIM, PTRHD1, STX1A, TRIB3,
PET100, SLC7A11, MYO18B, EVL, DNAH6, NAGS, ENO1, TMSB10, GPT2, HAL, CES2, MSLN, MPND, CCDC112, CLTCL1, PHF19, ZDHHC12, IFRD1, RDH10, ALDH1A1, NAAA, PES1, ARHGDIB, TSLIG3C, SLC16A6,
FOSL1, MCOLN1, C7, TRIM29, SERAC1, PCK2, LRFN4, PTPRD, WASF3, LCP1, TTN, FDXACB1, RGN, NCBP2AS2, NCOR1, STC2, FBXL6, NRP1, SEMA3A, ZFP36, TNS1, GLRX, PVR, CORO1A, TRNP1,
PCLO, NAGA, AXL, RWDD2B, SMPD1, SUPT3H, MKNK2, CHAC1, FOXM1, UPP1, B2M, ANKRD36, LZTS1, AP1S2, WDR20, WWC2, TIMP1, ITPRIPL1, ODC1, FHIT, GPCPD1, ASAH1, SCLT1, HOXB9, MYL3,
TBP, TNNC2, SDCCAG8, KPTN, SLC43A2, VMP1, NCKAP1L, FOXRED2, ABHD2, RALGPS2, ZNF200, OXNAD1, MCM9, CR2, TMEM205, KIAA1210, NFE2L3, CDC20, SERPINC1, FGB, GREB1, ARMCX5, CTDSP1, CNTRL, UBXN8,
NDRG3, TTC19, HLA-B, ARSD, ZNRF1, ZNF22, TMEM64, SEMG1, ADCY9, DNLZ, FGG, MSANTD2, EID2, PPP1R15A, PON3, TOR2A, ITGB2, FMNL1, ZNRF2, SERPINB8
